Organism: Homo sapiens
Source: Harmonizome dataset Tahoe Therapeutics Tahoe 100M Perturbation Atlas
Set type: drug perturbation
Association: gene-drug perturbation associations by differential expression of gene following drug perturbation
Measurement: gene expression by RNA-seq

Increased expression (100):
DCBLD2, TPT1, LAMB3, RPS12, ENO1, RPL35A, MKI67, B2M, FTL, ASPH, APP, RPS3, MT2A, MYH9, RPL12, RPS8, PGK1, RPS2, TOP2A, RACK1, ARL6IP1, DSG2, RPL26, SPTBN1, NPM1,
IGFBP3, LDHA, RPL18, YBX1, RPS19, EEF2, RPL13A, RPS27A, SCD, CSDE1, ITPR3, HSPA8, RPL37A, HNRNPH1, BNIP3L, EIF4G2, ATP1B1, RPL23, RPS7, EPCAM, KLF6, RPLP0, DHRS3, TPR, RPLP2,
ERO1A, APOL1, NDRG1, TMSB4X, SERINC1, SET, ARHGAP35, YWHAE, MACF1, TPI1, CALM2, OGA, KDM3A, DYNC1H1, ANLN, HSP90AB1, ZNF292, BNIP3, AHNAK2, BRCA1, EIF1, NAP1L1, SYNE2, EREG, WSB1,
RPL17-C18orf32, CTNNB1, DDIT4, RPL3, NFKBIA, RPL31, DDX17, MINDY2, RPL30, HNRNPA1, RPL4, MACC1, ANKRD10, RPL36, BHLHE40, RPL37, MT1X, RPS4X, RBBP6, POU5F1, BZW1, ANKLE2, STAG2, RPS27, SINHCAF

Decreased expression (100):
GAPDH TMSB10 UBE2E2 FNDC3B HMGA1 KRT7 SIPA1L3 S100A10 PABPC1 DLC1 AGAP1 DEK SETD5 HSP90B1 ITGA3 SPINT2 ITGA6 HMGA2 HERC4 IARS1 LPP BIRC6 ACTG1 SMURF2 TTC3
RBMS3 ANKRD11 ZNF609 POTEF TBC1D5 P4HB ATG7 UACA LRRFIP1 MON2 DIAPH3 EGFR N4BP2L2 PCED1B GNB1 ANKRD17 MTHFD1L RAB7A WWOX PICALM MAP4K4 PTK2 PFN1 FUS INTS6
JMJD1C RAD51B CCND1 SVIL ACTN4 ZCCHC7 PDIA3 RHOA FHIT IMMP2L ZNF638 SCFD1 CMSS1 SHANK2 ZNF148 SEC31A UBE2D2 DLG1 KRT19 BRIP1 PDIA5 PPDPF ASH1L SEMA3C DOCK4
RUNX1 TRIO SH3KBP1 TFG RPS15 PPP4R2 GBE1 NFKB1 BICD1 CTNNA1 RHEX TMCC1 PTPN14 LRCH3 HIVEP2 CCDC138 RCOR1 DIAPH1 CHCHD2 HELZ DNAJC3 ERBIN SETX LUC7L3 LRBA

Set: Almonertinib (hydrochloride)_HEC-1-A
Almonertinib (hydrochloride) perturbation in HEC-1-A cell line (Tahoe Therapeutics)
